# E2F8 KO MOUSE GSE52157 CREEDSID GENE 2828

Organism: Mus musculus
Source: Enrichr library TF Perturbations Followed by Expression
Set type: genes differentially expressed after knockdown, knockout, mutation or overexpression of the named gene
Resource: http://www.ncbi.nlm.nih.gov/geo/

Up-regulated or higher (96):
- Acap3 (ArfGAP with coiled-coil, ankyrin repeat and PH domains 3)
- Adgrg1 (adhesion G protein-coupled receptor G1)
- Ankrd54 (ankyrin repeat domain 54)
- Anxa1 (annexin A1)
- Arf4 (ARF GTPase 4)
- Bax (BCL2-associated X protein)
- Bora (bora, aurora kinase A activator)
- Brd2 (bromodomain containing 2)
- Camp (cathelicidin antimicrobial peptide)
- Casp3 (caspase 3)
- Cbx7 (chromobox 7)
- Ccng1 (cyclin G1)
- Ccnl1 (cyclin L1)
- Cd177 (CD177 antigen)
- Cdc42bpa (CDC42 binding protein kinase alpha)
- Cdk5rap1 (CDK5 regulatory subunit associated protein 1)
- Cdkn1a (cyclin dependent kinase inhibitor 1A)
- Cdkn2d (cyclin dependent kinase inhibitor 2D)
- Cenpl (centromere protein L)
- Cep57 (centrosomal protein 57)
- Chka (choline kinase alpha)
- Dctpp1 (dCTP pyrophosphatase 1)
- Ddias (DNA damage-induced apoptosis suppressor)
- Ddit3 (DNA-damage inducible transcript 3)
- Ddx3y (DEAD box helicase 3, Y-linked)
- Dnajb1 (DnaJ heat shock protein family (Hsp40) member B1)
- Dusp10 (dual specificity phosphatase 10)
- Dynll2 (dynein light chain LC8-type 2)
- E2f6 (E2F transcription factor 6)
- Eda2r (ectodysplasin A2 receptor)
- Ephx3 (epoxide hydrolase 3)
- Erf (Ets2 repressor factor)
- Fbxo45 (F-box protein 45)
- Fsd1l (fibronectin type III and SPRY domain containing 1-like)
- Gas2l3 (growth arrest-specific 2 like 3)
- Gcnt1 (glucosaminyl (N-acetyl) transferase 1, core 2)
- Gdpd1 (glycerophosphodiester phosphodiesterase domain containing 1)
- Git1 (GIT ArfGAP 1)
- Gnrh1 (gonadotropin releasing hormone 1)
- Gtse1 (G two S phase expressed protein 1)
- Cpd (carboxypeptidase D)
- Ing2 (inhibitor of growth family, member 2)
- Insig1 (insulin induced gene 1)
- Irs2 (insulin receptor substrate 2)
- Jade1 (jade family PHD finger 1)
- Jade3 (jade family PHD finger 3)
- Klf10 (Kruppel-like transcription factor 10)
- Klf5 (Kruppel-like transcription factor 5)
- Lcn2 (lipocalin 2)
- Ltf (lactotransferrin)
- Mepce (methylphosphate capping enzyme)
- Mid1ip1 (Mid1 interacting protein 1 (gastrulation specific G12-like (zebrafish)))
- Mir15a (microRNA 15a)
- Mir15b (microRNA 15b)
- Mir19a (microRNA 19a)
- Mir505 (microRNA 505)
- Mmp8 (matrix metallopeptidase 8)
- Mpo (myeloperoxidase)
- Mthfd2 (methylenetetrahydrofolate dehydrogenase (NAD+ dependent), methenyltetrahydrofolate cyclohydrolase)
- Mtrf1l (mitochondrial translational release factor 1-like)
- Mybl1 (Myb proto-oncogene like 1)
- Naga (N-acetyl galactosaminidase, alpha)
- Nanos1 (nanos C2HC-type zinc finger 1)
- Nfyb (nuclear transcription factor-Y beta)
- Nmt2 (N-myristoyltransferase 2)
- Oser1 (oxidative stress responsive serine rich 1)
- Pak4 (p21 (RAC1) activated kinase 4)
- Per1 (period circadian clock 1)
- Pgp (phosphoglycolate phosphatase)
- Phlda3 (pleckstrin homology like domain, family A, member 3)
- Plek2 (pleckstrin 2)
- Pnp (purine-nucleoside phosphorylase)
- Polh (polymerase (DNA directed), eta (RAD 30 related))
- Rpa2 (replication protein A2)
- Rbm4b (RNA binding motif protein 4B)
- Rfwd3 (ring finger and WD repeat domain 3)
- S100a8 (S100 calcium binding protein A8 (calgranulin A))
- S100a9 (S100 calcium binding protein A9 (calgranulin B))
- Sap30 (Sin3A associated protein 30)
- Scrib (scribbled planar cell polarity)
- Sfr1 (SWI5 dependent recombination repair 1)
- Shcbp1 (Shc SH2-domain binding protein 1)
- Ska1 (spindle and kinetochore associated complex subunit 1)
- Slc19a2 (solute carrier family 19 (thiamine transporter), member 2)
- Slc38a2 (solute carrier family 38, member 2)
- Sox12 (SRY (sex determining region Y)-box 12)
- Sqle (squalene epoxidase)
- Stag3 (STAG3 cohesin complex component)
- Stard4 (StAR related lipid transfer domain containing 4)
- Tex30 (testis expressed 30)
- Tjp1 (tight junction protein 1)
- Tspo2 (translocator protein 2)
- Tubgcp3 (tubulin, gamma complex component 3)
- Vars1 (valyl-tRNA synthetase 1)
- Wdr70 (WD repeat domain 70)
- Zbtb2 (zinc finger and BTB domain containing 2)

Down-regulated or lower (406):
Abca1 Abcd1 Abcg1 Abhd17b Abi3 Ablim1 Acap1 Acot2 Adam23 Add3 ADGRE4P Adgre5 Adgrl3 Aff3 Aldh1a1 Ankrd44 Anpep Antxr2 Anxa5 Ap1s3 Ap3m1 Arap2 Arhgap15 Arhgap25 Arhgap4
Arhgap45 Arhgdib Arhgef3 Arhgef6 Arid5b Arpc1b Asb2 Atp2a3 Axl B3gnt5 Bach2 Bank1 Bcar3 Bcl9 Bin2 Birc3 Blk Blnk Bpgm Btk Btla Calcoco1 Calcrl Calhm2 Camk1d
Camk2d Card6 Ccl5 Ccndbp1 Ccr7 Cd180 Cd19 Cd2 Cd22 Cd274 Cd37 Cd38 Cd3e Cd3g Cd4 Cd48 Cd52 Cd53 Cd69 Cd7 Cd72 Cd74 Cd79a Cd79b Cd83
Cd84 Cd86 Cfp Chst15 Chst3 Ciita Clec2d CMAHP Cnn2 Cnr2 Coro1a Cpm Crim1 Crip1 Csf1r Cst3 Ctps2 Ctsc Ctsh Ctso Ctss Cxcl9 Cxcr5 Cyb561a3 Cyba
Cybb Cyfip2 Cyp39a1 Cyria Cytip Cyth1 Cyth4 Dapl1 Cr2 Dennd1c Dgka Dnase1l3 Dock10 Dock11 Dock2 Dock8 Dpp4 Dtx1 Dusp16 Dusp6 Ebf1 Eeig1 Ehd3 Elmo1 Elovl5 Eml4
Ephx1 Epsti1 Ero1b Ets1 Etv3 Etv6 Evi2a Fam169b Fcer1g Fcgr2b Fchsd2 Fcmr Fcrl5 Fcrla Fcrl1 Fli1 Fmnl1 Fnbp1 Foxo1 Foxp1 Fxyd5 Fyn Gdpd3 GGTA1P GIMAP3P Gimap4
Gimap5 Gimap6 Glrx Gm2a Gns Gp2 Gpr132 Gpr137b Gpr171 Gpr174 Gpr18 Gpr183 Gpr65 Gramd2b Grap Grap2 GVINP1 Haao Havcr2 Hck Hcls1 Hivep2 Hsd17b11 Icosl Id2
Idua Ifi209 Ifi44 Ifngr1 Ighg3 Ikzf3 Il10ra Il21r Il27ra Il2rg Il6st Il7r Inpp4b Irak3 Irf4 Irf5 Irf8 Itgal Itgax Itgb2 Kif21b Klhl6 Klk1 Kmo Kynu
Laptm5 Lax1 Lbh Lcp2 Limd2 Lipa Lmbrd1 Lpcat2 Lpxn Lrrc61 Lrrk2 Lsp1 Ltb Ly6d Ly86 Ly96 Lyn Lynx1 Malt1 Man2a1 Map3k5 Map4k1 Marcks Mctp2 Mef2c
Mertk Mff Mgat4a Mir142 Mllt3 Mlxip Ms4a1 Myadm Myo1e Myo1g Mzb1 Napsa Nckap1l Ncoa3 Ndst1 Nedd9 Neurl3 Nfatc1 Nfkb1 Nfkbie Nipal3 Nkg7 Cnp Tec Nrros
P2ry10 P2ry13 Parp8 Parvg Pax5 Pde3b Pecam1 Pgap1 Pik3ap1 Pik3c2a Pla2g2d Pla2g7 Plac8 Plbd1 Plcb2 Plcg2 Pld4 Plek Plekha1 Plekha2 Plpp3 Pnpo Pold4 Pou2af1 Ppp1r16b
Ppp1r18 Ppt1 Prkcb Prkd2 Prkx Prr5 Psd4 Ptk2b Ptpn22 Ptprc Ptprcap Pxdc1 Rac2 Ralgps2 Rapgef4 Rasa3 Rasgef1b Rasgrp1 Rasgrp2 Rasgrp3 Rassf2 Rassf5 Rel Retreg1 Rftn1
Rgs19 Rgs2 Rhoh Rigi Rin3 Ripor2 Rnase6 Rnf11 Rnf122 Rnf13 Zfp36 Rph3al Rras2 S100a10 S100a11 S1pr1 S1pr3 Samd9l Sash3 Satb1 Scimp Sell Selplg Sema4d Sema7a
Sla Septin1 Septin6 Sesn3 Sh2d3c Sh3bgrl3 Sh3bp5 Shisa5 Sik1 Slain1 Slamf6 Slamf7 Slc11a1 Gda Slc2a1 Slc30a4 Slc44a2 Slc50a1 Slc7a8 Slc9a7 Slc9a9 Smarca2 Smim14 Soat1 Sorl1
Sp100 Spi1 Spib Sptbn1 St6gal1 St8sia4 St8sia6 Stap1 Stard5 Stat4 Sting1 Stk10 Syk Tagap Tespa1 Tgfbi Tgfbr2 Themis2 Tlr1 Tlr3 Tlr6 Tlr9 Tmem176a Tmem176b Tmem184c
Tmem229b Tmem243 Tmsb4x Tnfrsf13b Tnfrsf13c Tor4a Lcp1 Tpm4 Traf1 Treml2 Treml4 Trps1 Txndc16 Ube2d1 Ube2h Ubl7 Unc93b1 Uprt Vav1 Vcam1 Vpreb3 Wdfy4 Wipf1 Wls Xaf1
Xist Xkrx Zdhhc2 Zfp318

Study: GSE52157
